Set: CRCGN017_MCF10A.TP53.M_24H:G23
Species: Homo sapiens
Database: Harmonizome dataset Carcinogenome Chemical Perturbation Carcinogenicity Signatures
Description: 4-(methylnitrosamino)-1-(3-pyri?dyl)-1-butanol 32.71 um perturbation at 24 h in MCF10A.TP53.M (Carcinogenome)
Set type: small molecule perturbation
Association: gene-small molecule perturbation associations by differential expression of gene following small molecule perturbation
Measurement: gene expression by L1000 assay

Increased expression (27):
SSBP2 CNRIP1 IGHMBP2 DHDDS ITFG1 FOXC1 POMT1 LOC122526780 NDUFA10 ZXDC DENND2D RINT1 ZMIZ1 BBS1 CHRNA6 NPPB NT5DC3 AFF4 PDE5A CER1 UTRN INPP4A HAPSTR1 TMEM101 MEFV
DDB1 DCLK1

Decreased expression (23):
TNIP1, HIF1A, EXOSC4, TMEM115, PPP2R3C, LSM5, IFNGR2, APEH, IFRD2, CYB561D2, CIAPIN1, SORBS3, SFMBT1, TEX264, FBXO7, ACY1, EIF2B5, SPCS1, TICAM1, QARS1, MSN, POLR2H, PPIE
